Gene list: Glycerol
Species: Homo sapiens
Database: Enrichr library LINCS L1000 Chem Pert Consensus Sigs
Set type: genes differentially expressed after treatment with a drug or compound
Resource: https://maayanlab.cloud/sigcom-lincs/#/Download

Up-regulated or higher (243):
GGH, TMEM176A, HMGA1, EIF5A, CAPZB, GPX3, IFRD2, PNMA1, FABP7, ARHGEF6, SLC7A7, DPYD, NMU, TF, HOXB2, TOP1, ALDH9A1, MAGEA12, CPQ, GTPBP8, PKIA, CIB1, IL32, CALU, GREB1,
CD93, IRS2, SCN3A, JPT1, MLF1, EFHD2, AKAP12, NUP107, A2M, ESD, COCH, COL3A1, AQP3, FADS1, TMX4, MSLN, SPARC, DLD, HMGB2, CDCA4, FADS2, RGCC, FABP5, ISLR, AHCYL2,
FGG, TUBA1A, SERPINF1, APOC2, GNAS, ANGPT2, ABCC3, DMBT1, COL6A3, IL1RAP, MYH10, RNASE6, LSM2, AHCY, NES, NCKAP1L, MS4A4A, CALR, PALMD, CHST7, PTGER2, CORO1A, DIO1, SELENOW, GABRP,
LAPTM5, CPE, ZFPM2, EIF5, LAIR1, INAVA, C5AR1, IGFBP1, PLTP, TMEM255A, TMEM131L, TMEM176B, FOXG1, NR2F1, DUOX2, TMSB15A, RNF167, RGS4, RXYLT1, PRKDC, FCGBP, C1QB, YWHAZ, IQGAP2, CFI,
SCML1, CD14, HMGB1, MAGEA6, GIMAP4, RIOX2, CCR1, ANG, PLAT, VSIG4, PDGFRA, SPOCK2, PNMA2, IRAK3, MDK, ADGRL4, TUBB2A, NUAK1, MSMB, DMXL2, LMNB1, PALLD, ADA2, PSMD2, FXYD6,
NOP56, TUBB, ITGAM, MYL9, CDC20, C2, C1QA, ALDOA, ARRB2, CS, MAGEA3, MMD, SULT1A1, BCHE, JAG1, IL27RA, CD52, SOX11, UBE2E3, RNASE1, CP, ZFP36L1, MUC4, ADORA2B, HMGCS1,
NREP, PEMT, TRIP13, RIMS3, CCT2, HYAL1, ITGA4, GASK1B, ALDH1A2, CYP4B1, IL33, ALB, GSTT1, MAGED1, COL6A1, ELOC, MGP, TM4SF1, COL1A2, CNN3, TSNAX, METRN, USP7, MAFB, RSRC1,
CCNA2, TFRC, LY6H, RAB5C, TLR4, POSTN, STX1A, ARHGAP29, LDB2, SNX10, RBP1, PEG3, PDIA3, GINS1, TAGLN2, ADGRG2, CTSH, C7, CCL4, LCP2, IMPDH2, AOX1, GIMAP6, SNRPE, SLC39A4,
MTERF3, COL6A2, BEX1, UBE2C, PLPBP, FN1, MAF, NRP1, SRSF6, PRKCA, CCK, HNMT, HLA-DQA1, CD99, NID1, LRRC17, AFP, ENC1, DBF4, GLUL, CLEC7A, ACTA2, ANXA11, G6PD, ATAD2,
TMEM45A, HLF, VWF, FCGR2A, NUCKS1, CPM, POLE2, SPARCL1, IGFBP2, IGLL1, CCNB1, GPR65, IL13RA2, CX3CR1, PHLDA1, ANXA6, ARL6IP1, MKKS

Down-regulated or lower (244):
ABCB1 ABHD17B ADAM28 ADM AGR2 AKR1C3 AMACR AMIGO2 AQP1 ARHGEF10 ARMCX3 ASNS ATP10A ATP10D BANK1 BASP1 BCL11A BHLHE41 BICC1 BLNK BMP6 BPI BSPRY CADM1 CALB1
CAMP CCN3 CDKN1A CEACAM8 CGA CHAC1 CHMP2A CLC CLIC4 CLU COBL COMP CPA3 CRISP3 CTBP2 CXCL14 CXCL5 CYB5R2 CYBA DEFA4 DEPTOR DHRS1 DNAJC12 DST DTX4
DUSP10 DUSP5 EAF2 EHD3 ELANE EPCAM EREG ESRP1 FARP1 FCER1A FHOD3 FOSB FOXC1 GAB2 GADD45A GALNT3 GAS6 GCA GHR GLA GNG12 GPC4 GPM6B GPR37 GRAMD2B
GREM1 HAVCR1 HBD HEPH HERPUD1 HLA-DOB HMBOX1 HMGCS2 HOXC6 HSPA2 HTATIP2 ICA1 IFITM1 IGFBP6 IL6R INA INHBA IRF4 IRF6 IRX5 ISG20 KANK1 KBTBD11 KCNJ15 KCNK12
KCNS3 KRT20 KRT23 LITAF LPAR1 LRRC15 LTF MAN2A1 MAP3K5 MAP7 MAST4 MFAP3L MLLT3 MMP9 MN1 MPO MS4A3 MTCL1 MYB MYCN MYO6 NAT1 NFATC1 NIT1 NNMT
NPAS2 NPY OGT P4HTM PAQR6 PAX5 PDE10A PDGFA PERP PF4 PFDN4 PGLYRP1 PHIP PINK1 PIP5K1B PKP4 PLPP2 PLXNC1 PPBP PPIC PPL PPP1R15A PPP1R3C PRG2 PROM1
PROS1 PRPH PSAT1 PTCH1 PTK2 PURA PXDC1 QPCT RAB40B RAB9A RETN RGS13 RGS16 RHBDF1 RNF103 RNFT1 RPS27L RRAGC RSL24D1 RUNX3 S100A12 S100A8 S100A9 SEC14L1 SEL1L3
SEMA4D SEMA6A SERPINE2 SH3YL1 SIK1 SIK3 SKAP2 SLC1A1 SLC22A5 SLC26A2 SLC30A1 SLC37A1 SLC39A8 SLC7A11 SLCO3A1 SLCO4A1 SORL1 SOSTDC1 SPINT1 STX7 SWAP70 TACSTD2 TCN1 TDRD12 TECPR2
TENT5A TEX10 TFAP2C TFF1 TFF3 TJP2 TMEM59 TNFRSF11B TNFRSF17 TOB1 TOB2 TPBG TPD52L1 TRPS1 TSC22D1 TSPAN13 TTC39A TUFT1 TXN TXNDC9 TXNL1 UQCRQ USH1C USP6NL VAMP8
VTCN1 YPEL5 ZMYND8 ZNF134 ZNF211 ZNF264 ZNF304 ZNF419 ZNF468 ZNF544 ZNF551 ZNF586 ZNF587 ZNF611 ZNF84 ZNF91 ZNF93 ZSCAN16 ZSCAN18
